LJP006 SKBR3 24H-PF-562271-10
Homo sapiens, Enrichr library LINCS L1000 Chem Pert

Set type: genes differentially expressed after treatment with a drug or compound
Resource: https://clue.io/

Up-regulated or higher (144):
ADAMTS1, ADD3, ADH1B, AIF1, ALDH5A1, ANKRD36B, AP1S2, AP3S1, AQP1, ASAH1, ATF3, ATP5F1D, ATRX, BEX1, BNIP3L, BSG, CAP2, CAV1, CCL20, CCL5, CCN1, CCN2, CD3D, CEP70, CETN2,
CFD, CHAC1, CHRDL1, CKB, COL4A5, COL5A2, COL6A1, CXADR, CXCL8, CXCL9, CYP1A1, DUSP1, DUSP6, EGR1, EGR3, EIF4G3, EIF5A, ENO1, FABP4, FABP5, FAM8A1, FHL1, FOLR1, FOS, FOSB,
FST, FYB1, GDE1, GFUS, GNAI1, GPC4, GPX3, GUK1, GUSBP3, H1-2, HCLS1, HMGA1, HSD17B4, IDO1, IER3, IFITM1, IFITM2, IFITM3, IFT25, IFT57, IGF2BP2, IGFBP2, IL2RG, IL7R, ISG15,
ITGAV, ITM2A, ITM2C, JAM3, KCNMA1, KLF9, LAGE3, LAMP3, LGMN, LMO4, LRRC17, MAOA, MEF2C, METRN, MGST3, MICB, MMP9, MXI1, NETO2, NPTX2, NQO2, NR4A1, NR4A2, PAM, PCK1,
PDK4, PECAM1, PER1, PLS1, PLVAP, POLR2E, PRKACB, PSENEN, PTPRC, R3HDM4, RBP4, REEP5, RHOQ, RPL31, SCP2, SDC2, SEPTIN6, SERPINF1, SERPING1, SH3BGRL, SH3GL3, SIK1, SLC25A1, SMC1A, STC1,
STC2, STK26, TENT5A, THBS4, TIMP3, TMEM47, TNFAIP3, TPP1, TRBC1, TSPAN7, TTC3, TXNIP, TYROBP, UQCR11, WIF1, XIST, YPEL5, ZNF91, ZSCAN18

Down-regulated or lower (90):
ADGRG2, ADO, AHNAK, AKR1B10, ARF6, ATMIN, ATP1B1, AURKA, CALML3, CANT1, CCNA2, CDC20, CDC25B, CDC6, CDK1, CEACAM5, COL1A1, CRNKL1, CSE1L, CSTF1, DAG1, DNAJB1, DTX4, ECD, ELOVL6,
EPHB3, FBL, FEN1, GDI2, GINS1, GLOD4, GPX2, HSPA1A, HSPA8, HSPH1, INHBB, KCNN4, KDM5D, KLK5, KRT14, KRT15, KRT7, LIMCH1, MARCKS, MAT2A, MELK, MMP7, MSH6, MSL1, MSMB,
NET1, NOP56, NOTCH2, NUP62, NUSAP1, OPN3, PCNA, PHF20, PUF60, RAB22A, RAE1, RARRES1, RET, RIN2, RNPS1, RRBP1, RRM2, S100A7, SLC24A3, SLC25A37, SLC2A1, SLC2A10, SLC5A3, SMC4, SOX9,
STAU1, TACSTD2, TIMM9, TMEM97, TOP2A, TRIM29, TXLNA, UBE2C, USP22, VAPB, WIPF2, WNT5A, XBP1, ZMIZ1, ZNF217
